Organism: Homo sapiens
Source: Enrichr library LINCS L1000 Chem Pert
Set type: genes differentially expressed after treatment with a drug or compound
Resource: https://clue.io/

Up-regulated or higher (129):
ABCA1, ADD3, ADH1B, AHSG, ALCAM, ALDH5A1, ALDOB, ANKRD36B, APLP2, APOB, ASPN, ASRGL1, ATP6V1A, BCHE, CADM1, CAV1, CD302, CD36, CDH11, CERS6, CHST15, CLC, CLCA1, CLDN5, CLNS1A,
COL10A1, COL11A1, COL1A2, COL2A1, COL3A1, COL4A5, COL5A2, COL6A1, COLEC12, CPD, CPM, CTSO, CXADR, CYP3A5, DACH1, DIO2, DUSP6, EI24, EIF5A, EPHX1, EREG, EXPH5, F2R, FABP1, FGFR3,
FHL1, FOLR1, FOXF1, GASK1B, GATAD1, GLI2, GPM6A, GPNMB, GSTA4, GYG2, HAL, HEPH, HSPD1, IKZF1, IL13RA2, IL6R, ISG15, ITM2C, KNG1, LAMP5, LGALS4, LMO3, LTBP1, MAGEA3, MAOA,
MAP4K4, MBNL1, MEF2C, MGLL, MT1E, MT1F, MT1M, NEBL, NPIPB3, NPTX2, NRP1, OSBPL8, PAPSS1, PDK4, PECAM1, PLPPR4, PLS3, PPT1, PRKAR2B, PSPH, PTCRA, PTPRC, RGS5, RNF170, RPS4Y1,
RSAD2, RUBCNL, SCARB2, SCG2, SCG5, SDC2, SEL1L3, SELENBP1, SELENOP, SERPING1, SH2D1A, SLC26A2, SMA4, SNAPC3, SORD, SPON1, SQOR, THY1, TLR4, TRBC1, TSPAN7, TTC3, TXNIP, TYRP1, WIF1,
XIST, ZMYM2, ZNF264, ZSCAN18

Down-regulated or lower (103):
AZGP1, MAFF, FHL2, PKM, HLA-DQA1, NUP62, NOP56, APOBEC3B, BAG3, HOXA10, IL32, MGP, IRS2, CD58, PHF20, CCNA2, AK4, SLC16A3, HSPA6, CBR3, TXLNA, SDC4, S100A9, PMM2, SLC2A3,
CANT1, PDE4B, HBB, KRT18, EGR2, USP1, EFS, SACS, FZD7, NEFH, CRY1, JMJD6, NFKBIA, CYB5R2, ABCF3, BIN1, FEM1C, PDLIM1, FOXO3, DNAJB1, FOSL1, SUV39H1, ELF5, TFAP2A, RARRES1,
SCAND1, CX3CR1, IER3, GABRP, FOXJ3, PARP2, KRT14, TACSTD2, XBP1, LTF, TM4SF1, KIF14, SERPINB5, HSPA1A, CDKN1B, CD24, TCN1, IER5, MSMO1, ACBD3, PTGER4, NFIL3, ATP1B1, CDK7, PCNA,
TIMM9, DCLK1, SPTLC2, ZBTB18, S100A8, ADM, OSER1, CRYAB, NSDHL, BASP1, PRPF4, HSPA8, NIBAN1, KRT17, TUBA4A, PACSIN2, IDI1, WDR7, CYP1B1, MSH6, CCNB2, TIPARP, TOP2A, ISG20, HOXA5,
AKAP12, SRGN, C2CD5

Gene list: LJP008 HA1E 24H-mitoxantrone-10
